Set: LY-2584702 (tosylate salt)_NCI-H23
Species: Homo sapiens
Database: Harmonizome dataset Tahoe Therapeutics Tahoe 100M Perturbation Atlas
Description: LY-2584702 (tosylate salt) perturbation in NCI-H23 cell line (Tahoe Therapeutics)
Set type: drug perturbation
Association: gene-drug perturbation associations by differential expression of gene following drug perturbation
Measurement: gene expression by RNA-seq

Increased expression (100):
PABPC1 HSP90AB1 TXNRD1 HNRNPA1 EEF1A1 MCL1 KPNA4 TRIO BRD2 PCBP2 RAB7A NFAT5 ERRFI1 TFPI2 HERC4 HIVEP2 RPL37 TPI1 MYH9 HNRNPA2B1 EEF2 GRAMD1B WNK1 SFPQ PRKDC
POLR2A MSN SMURF2 MARCHF4 ZCCHC7 HSPA9 INTS6 PPM1L RTN4 IPO7 SLC2A3 ESYT2 ARIH1 ATP11A RPS12 CCNL1 RPL3 UBC UBE2D3 NABP1 CSNK1A1 SETD5 RPS7 KLF7 ATP1B3
ELL2 OGT NPM1 DNAJC5 ANO6 UBA6 DDX5 AKT3 HSPA8 IGF2BP3 TPM3 RBM39 SND1 CMIP PPME1 PNN PLEC KHDC4 YWHAE PGK1 HOMER1 JMJD1C DCAF8 HNRNPU LRPPRC
ATXN2 DNAJA1 BNIP3L SCFD1 CAMKMT EIF4G2 ETNK1 EIF4B DENR GPHN PPIG PARD3 PFDN2 CAMTA1 CRY1 AP1G1 MSH6 AGAP1 KMT2C SEC31A RPS10 SLC4A7 SPRED2 NSUN6 HUWE1

Decreased expression (100):
- HSPA5 (heat shock protein family A (Hsp70) member 5)
- AKAP12 (A-kinase anchoring protein 12)
- HSP90B1 (heat shock protein 90 beta family member 1)
- ITPR2 (inositol 1,4,5-trisphosphate receptor type 2)
- PTMA (prothymosin alpha)
- TMSB10 (thymosin beta 10)
- VIM (vimentin)
- SCD (stearoyl-CoA desaturase)
- OSMR (oncostatin M receptor)
- CANX (calnexin)
- YWHAB (tyrosine 3-monooxygenase/tryptophan 5-monooxygenase activation protein beta)
- NCOA7 (nuclear receptor coactivator 7)
- TANC2 (tetratricopeptide repeat, ankyrin repeat and coiled-coil containing 2)
- PARP14 (poly(ADP-ribose) polymerase family member 14)
- HLA-B (major histocompatibility complex, class I, B)
- IFI6 (interferon alpha inducible protein 6)
- MTHFD1L (methylenetetrahydrofolate dehydrogenase (NADP+ dependent) 1 like)
- AHNAK (AHNAK nucleoprotein)
- GNAS (GNAS complex locus)
- RYR3 (ryanodine receptor 3)
- PDIA4 (protein disulfide isomerase family A member 4)
- TPM4 (tropomyosin 4)
- TAS2R14 (taste 2 receptor member 14)
- CAVIN1 (caveolae associated protein 1)
- VCL (vinculin)
- ERO1A (endoplasmic reticulum oxidoreductase 1 alpha)
- MARCKS (myristoylated alanine rich protein kinase C substrate)
- TPT1 (tumor protein, translationally-controlled 1)
- IER3 (immediate early response 3)
- ATXN1 (ataxin 1)
- SRP72 (signal recognition particle 72)
- HMGA2 (high mobility group AT-hook 2)
- DDX17 (DEAD-box helicase 17)
- ITGA2 (integrin subunit alpha 2)
- BASP1 (brain abundant membrane attached signal protein 1)
- RIMS2 (regulating synaptic membrane exocytosis 2)
- RPL34 (ribosomal protein L34)
- RPL38 (ribosomal protein L38)
- MYL12A (myosin light chain 12A)
- CUX1 (cut like homeobox 1)
- ACTG1 (actin gamma 1)
- SHANK2 (SH3 and multiple ankyrin repeat domains 2)
- PRH1 (proline rich protein HaeIII subfamily 1)
- RNF213 (ring finger protein 213)
- ARPC2 (actin related protein 2/3 complex subunit 2)
- AFF3 (ALF transcription elongation factor 3)
- FMN1 (formin 1)
- RASSF8 (Ras association domain family member 8)
- UBB (ubiquitin B)
- RPS24 (ribosomal protein S24)
- CLDN1 (claudin 1)
- STAU1 (staufen double-stranded RNA binding protein 1)
- PDIA3 (protein disulfide isomerase family A member 3)
- FNDC3B (fibronectin type III domain containing 3B)
- RPS21 (ribosomal protein S21)
- MYL12B (myosin light chain 12B)
- CD2AP (CD2 associated protein)
- TRMT11 (tRNA methyltransferase 11)
- ITSN1 (intersectin 1)
- WWTR1 (WW domain containing transcription regulator 1)
- EGFR (epidermal growth factor receptor)
- ZFR (zinc finger RNA binding protein)
- PDIA6 (protein disulfide isomerase family A member 6)
- H1-0 (H1.0 linker histone)
- CALR (calreticulin)
- S100A10 (S100 calcium binding protein A10)
- SSR3 (signal sequence receptor subunit 3)
- NCOR1 (nuclear receptor corepressor 1)
- ZMYND8 (zinc finger MYND-type containing 8)
- DENND5B (DENN domain containing 5B)
- MYOF (myoferlin)
- AEBP2 (AE binding protein 2)
- ZNF217 (zinc finger protein 217)
- RPL26 (ribosomal protein L26)
- RPL35A (ribosomal protein L35a)
- ARL6IP1 (ARL6 interacting reticulophagy regulator 1)
- UBE2V1 (ubiquitin conjugating enzyme E2 V1)
- PHLDB2 (pleckstrin homology like domain family B member 2)
- TFPI (tissue factor pathway inhibitor)
- ETV6 (ETS variant transcription factor 6)
- MAP4 (microtubule associated protein 4)
- BMP5 (bone morphogenetic protein 5)
- PTPN12 (protein tyrosine phosphatase non-receptor type 12)
- CENPF (centromere protein F)
- STC1 (stanniocalcin 1)
- EIF2AK1 (eukaryotic translation initiation factor 2 alpha kinase 1)
- S100A6 (S100 calcium binding protein A6)
- DSPP (dentin sialophosphoprotein)
- ENO1 (enolase 1)
- ATP2A2 (ATPase sarcoplasmic/endoplasmic reticulum Ca2+ transporting 2)
- ATG7 (autophagy related 7)
- ATP2B1 (ATPase plasma membrane Ca2+ transporting 1)
- EPAS1 (endothelial PAS domain protein 1)
- ANXA2 (annexin A2)
- BLTP2 (bridge-like lipid transfer protein family member 2)
- GBE1 (1,4-alpha-glucan branching enzyme 1)
- DEK (DEK proto-oncogene)
- BSG (basigin (Ok blood group))
- TRIM9 (tripartite motif containing 9)
- RAD21 (RAD21 cohesin complex component)
